# CRCGN015_MCF10A_48H:N24

Organism: Homo sapiens
Source: Harmonizome dataset Carcinogenome Chemical Perturbation Carcinogenicity Signatures
Set type: small molecule perturbation
Association: gene-small molecule perturbation associations by differential expression of gene following small molecule perturbation
Measurement: gene expression by L1000 assay

phenylephrine 11.31 um perturbation at 48 h in MCF10A (Carcinogenome)

Increased expression (18):
- SMIM40 (small integral membrane protein 40)
- IGHMBP2 (immunoglobulin mu DNA binding protein 2)
- RRP12 (ribosomal RNA processing 12 homolog)
- FRS3 (fibroblast growth factor receptor substrate 3)
- NT5DC2 (5'-nucleotidase domain containing 2)
- KLHL21 (kelch like family member 21)
- WDR46 (WD repeat domain 46)
- GNG3 (G protein subunit gamma 3)
- NTSR1 (neurotensin receptor 1)
- ANGPTL2 (angiopoietin like 2)
- TRPV4 (transient receptor potential cation channel subfamily V member 4)
- NT5DC3 (5'-nucleotidase domain containing 3)
- PTGDR (prostaglandin D2 receptor)
- NDOR1 (NADPH dependent diflavin oxidoreductase 1)
- CMA1 (chymase 1)
- XRCC3 (X-ray repair cross complementing 3)
- GPC5 (glypican 5)
- DHX38 (DEAH-box helicase 38)

Decreased expression (28):
- TBP (TATA-box binding protein)
- GOLT1B (golgi transport 1B)
- RECQL (RecQ like helicase)
- MED21 (mediator complex subunit 21)
- KRT14 (keratin 14)
- PSMB1 (proteasome 20S subunit beta 1)
- PSMD10 (proteasome 26S subunit, non-ATPase 10)
- INTS13 (integrator complex subunit 13)
- YIF1A (Yip1 interacting factor homolog A, membrane trafficking protein)
- ISOC1 (isochorismatase domain containing 1)
- IFI30 (IFI30 lysosomal thiol reductase)
- KRT7 (keratin 7)
- MCM9 (minichromosome maintenance 9 homologous recombination repair factor)
- IFT20 (intraflagellar transport 20)
- ERGIC2 (ERGIC and golgi 2)
- HERPUD1 (homocysteine inducible ER protein with ubiquitin like domain 1)
- ZNF302 (zinc finger protein 302)
- CRTC3 (CREB regulated transcription coactivator 3)
- SDHAF1 (succinate dehydrogenase complex assembly factor 1)
- ZNF384 (zinc finger protein 384)
- RMDN1 (regulator of microtubule dynamics 1)
- ETNK1 (ethanolamine kinase 1)
- NDUFAF1 (NADH:ubiquinone oxidoreductase complex assembly factor 1)
- NDUFB11 (NADH:ubiquinone oxidoreductase subunit B11)
- ZNF672 (zinc finger protein 672)
- TMED1 (transmembrane p24 trafficking protein 1)
- LETMD1 (LETM1 domain containing 1)
- GET1 (guided entry of tail-anchored proteins factor 1)
